# Obatoclax

Organism: Homo sapiens
Source: Harmonizome dataset DeepCoverMOA Drug Mechanisms of Action
Set type: drug perturbation
Association: gene-small molecule associations by differential expression of gene following small molecule perturbation
Measurement: protein expression by mass spectrometry

High expression (100):
PCSK9, LAPTM4A, C4BPA, TMEM59, ITM2B, FGF19, PLEKHB2, TNFSF9, SCD, LDLR, NDFIP1, HGFAC, TIMP1, AREG, MFGE8, HMGCS1, HMGCR, MAP1LC3B2, FGFBP1, OSMR, APLP2, PLAU, ITM2C, TNFRSF10B, MSMO1,
FDFT1, SERPINB8, SPINT2, LRP10, IDI1, SQLE, NDFIP2, LOXL2, TNFRSF10D, GJB3, LAMC2, NBR1, ACSS2, GINM1, SLC38A2, IGFBP6, TMEM248, NRP1, TNFRSF1A, RNF149, APOE, B4GALT5, SERINC3, TIMP2, IFNGR1,
SERPINE1, TNFRSF12A, LPIN1, CLSTN1, CST6, HSD17B7, APP, ATF3, SLFN5, TMUB1, AHNAK2, IL10RB, PLAUR, ARG2, IL6ST, CLU, AGPAT4, DHCR7, TAX1BP1, ALDOC, ABHD2, APOB, LAMB3, FAT3, C18orf32,
PSAP, SC5D, UNC5B, MVK, PDCD4, HMOX1, PAH, GAS6, SDC4, NCOA4, SERPINE2, NPDC1, ADGRG1, FHIT, UGCG, JUN, CDKN1B, SEMA4B, F5, LAMA3, DDR1, WIPI1, SEC24D, SQSTM1, EREG

Low expression (100):
- ZNF296 (zinc finger protein 296)
- ADPRH (ADP-ribosylarginine hydrolase)
- CFAP57 (cilia and flagella associated protein 57)
- ODC1 (ornithine decarboxylase 1)
- POGLUT3 (protein O-glucosyltransferase 3)
- CDCA7 (cell division cycle associated 7)
- DSCAM (DS cell adhesion molecule)
- PCLAF (PCNA clamp associated factor)
- RRM2 (ribonucleotide reductase regulatory subunit M2)
- COLGALT1 (collagen beta(1-O)galactosyltransferase 1)
- EXO1 (exonuclease 1)
- DTL (denticleless E3 ubiquitin protein ligase adapter)
- CCDC138 (coiled-coil domain containing 138)
- MINPP1 (multiple inositol-polyphosphate phosphatase 1)
- DEPDC7 (DEP domain containing 7)
- FBXO5 (F-box protein 5)
- COA5 (cytochrome c oxidase assembly factor 5)
- SKP2 (S-phase kinase associated protein 2)
- CDC7 (cell division cycle 7)
- VWA1 (von Willebrand factor A domain containing 1)
- NENF (neudesin neurotrophic factor)
- CCNF (cyclin F)
- CLSPN (claspin)
- RAD51AP1 (RAD51 associated protein 1)
- PTTG1 (PTTG1 regulator of sister chromatid separation, securin)
- CHRNA5 (cholinergic receptor nicotinic alpha 5 subunit)
- CDC6 (cell division cycle 6)
- ESCO2 (establishment of sister chromatid cohesion N-acetyltransferase 2)
- CCNA2 (cyclin A2)
- DONSON (DNA replication fork stabilization factor DONSON)
- TPX2 (TPX2 microtubule nucleation factor)
- KIF18B (kinesin family member 18B)
- PLK1 (polo like kinase 1)
- CALU (calumenin)
- MCM10 (minichromosome maintenance 10 replication initiation factor)
- FOXRED2 (FAD dependent oxidoreductase domain containing 2)
- TK1 (thymidine kinase 1)
- USP37 (ubiquitin specific peptidase 37)
- CCNB1 (cyclin B1)
- POFUT1 (protein O-fucosyltransferase 1)
- SDF4 (stromal cell derived factor 4)
- GMNN (geminin DNA replication inhibitor)
- SACK1D (scaffolding CK1 anchoring protein D)
- SYDE1 (synapse defective Rho GTPase activating protein 1)
- BUB1 (BUB1 mitotic checkpoint serine/threonine kinase)
- RAD51 (RAD51 recombinase)
- UBE2S (ubiquitin conjugating enzyme E2 S)
- KIF18A (kinesin family member 18A)
- ANLN (anillin, actin binding protein)
- AURKA (aurora kinase A)
- CDC20 (cell division cycle 20)
- DDX12P (DEAD/H-box helicase 12, pseudogene)
- CDCA5 (cell division cycle associated 5)
- BRIP1 (BRCA1 interacting DNA helicase 1)
- LRR1 (leucine rich repeat protein 1)
- IL17RB (interleukin 17 receptor B)
- SLBP (stem-loop histone mRNA binding protein)
- RND3 (Rho family GTPase 3)
- CDC25B (cell division cycle 25B)
- LZTS1 (leucine zipper tumor suppressor 1)
- P4HTM (prolyl 4-hydroxylase, transmembrane)
- CCNE2 (cyclin E2)
- CCN3 (cellular communication network factor 3)
- SCARA3 (scavenger receptor class A member 3)
- CYP1A1 (cytochrome P450 family 1 subfamily A member 1)
- MELK (maternal embryonic leucine zipper kinase)
- PLIN2 (perilipin 2)
- CHEK1 (checkpoint kinase 1)
- AMD1 (adenosylmethionine decarboxylase 1)
- CDCA2 (cell division cycle associated 2)
- NAAA (N-acylethanolamine acid amidase)
- CTSZ (cathepsin Z)
- SUMF2 (sulfatase modifying factor 2)
- CDKN3 (cyclin dependent kinase inhibitor 3)
- CENPF (centromere protein F)
- KIF22 (kinesin family member 22)
- SGCB (sarcoglycan beta)
- NTHL1 (nth like DNA glycosylase 1)
- CRELD2 (CRELD disulfide isomerase 2)
- KIF11 (kinesin family member 11)
- DEPDC1B (DEP domain containing 1B)
- OGG1 (8-oxoguanine DNA glycosylase)
- PRR11 (proline rich 11)
- SAPCD2 (suppressor APC domain containing 2)
- CCNB2 (cyclin B2)
- PRELID1 (PRELI domain containing 1)
- DNA2 (DNA replication helicase/nuclease 2)
- ZNF367 (zinc finger protein 367)
- TYMS (thymidylate synthetase)
- HMMR (hyaluronan mediated motility receptor)
- CASP2 (caspase 2)
- CCNA1 (cyclin A1)
- JPT1 (Jupiter microtubule associated homolog 1)
- ARHGAP11A (Rho GTPase activating protein 11A)
- BUB1B (BUB1 mitotic checkpoint serine/threonine kinase B)
- ORC6 (origin recognition complex subunit 6)
- MYDGF (myeloid derived growth factor)
- WDR76 (WD repeat domain 76)
- MTFR2 (mitochondrial fission regulator 2)
- SGO2 (shugoshin 2)

Link: https://pubchem.ncbi.nlm.nih.gov/compound/11404337
